Organism: Homo sapiens
Source: Harmonizome dataset Tahoe Therapeutics Tahoe 100M Perturbation Atlas
Set type: drug perturbation
Association: gene-drug perturbation associations by differential expression of gene following drug perturbation
Measurement: gene expression by RNA-seq

Increased expression (100):
LMO7, SPTBN1, MYO1E, INTS6, ANXA2, SMAD3, DNAJC15, AKAP13, TPT1, EXT1, SQSTM1, GCLC, DSCAM, EFNB2, MACC1, NFAT5, CYP3A5, ERN1, VCL, ZSWIM6, SIPA1L2, AREG, SLC12A2, BAIAP2L1, LRCH1,
EZR, SPAG9, CTNNA1, ASPH, B4GALT5, EPS8, YAP1, FZR1, GOLGB1, PHF3, CANX, GULP1, DUSP10, ARIH1, HIVEP2, MGAT5, CTBP2, AHI1, KYNU, CXCL8, EREG, TRIM2, SHB, ZNF292, HNRNPU,
ANKRD10, LAMB3, FOS, TJP1, RAB7A, HSPA5, CATSPERB, VMP1, PPP1R15A, ELOF1, PRAG1, SIK3, ATF6, SLK, DPP4, HNRNPA2B1, TM4SF1, AFF1, USP53, PDZD8, SLC2A1, DNAJC3, CRIM1, MCU, PMM2,
HKDC1, TNFRSF21, SNTB1, TNFAIP3, TOX3, MBNL2, ITGA2, FNIP1, ADIPOR2, DST, LCN2, RAB10, RHPN2, HNRNPC, TUT7, RFFL, FNDC3A, LURAP1L, FNIP2, CYSTM1, DCBLD2, FNDC3B, GOLGA2, YWHAZ, RND3

Decreased expression (100):
B2M, ZMYND8, EPSTI1, GAPDH, LYZ, HLA-B, C6orf132, IFI27, DDX60, MX1, PLA2G2A, IFI6, LOC112694756, NPSR1, ERO1A, ELF3, NDRG1, TMSB10, PKM, DDX60L, POTEF, SORBS1, TXNIP, RPS6, RPLP1,
EGLN3, EGR1, TSHZ2, PARP9, CBFA2T2, CST3, DIAPH3, STAT1, NCKAP5, PARP4, RHOBTB3, EFHD2, ARHGAP26, PTGR1, RPS19, TOP2A, MUC13, SPATS2L, MAML2, EIF2AK2, ABCA1, PTMA, OASL, HLA-C, SSH2,
SLC38A1, CSTB, RPL35A, MKI67, PTBP3, GNAS, MPHOSPH8, ITGB4, APOL1, ANXA4, PRKCA, WDR45B, ZNFX1, PTEN, TMEM165, IFIT3, MT2A, DSCAML1, IFITM3, RBCK1, STS, ACSL3, SCARB1, ZMYM2, UBR2,
GCC2, DDX17, PAN3, RAD54B, VEGFA, VDAC1, HMGB1, S100A6, TPM4, CCNL1, CLDN7, ITFG1, TPI1, APOL6, RNF43, CTSD, PLCH1, BRCA2, ZKSCAN1, CLDN4, NCOR1, MUC1, GFPT1, DGKH, RPS28

Gene set: Demeclocycline_COLO 205
Demeclocycline perturbation in COLO 205 cell line (Tahoe Therapeutics)
